Organism: Homo sapiens
Source: Enrichr library L1000 Kinase and GPCR Perturbations
Set type: genes differentially expressed after knockdown, knockout, mutation or overexpression of the named gene
Resource: https://clue.io/

Up-regulated or higher (300):
APOC2, NACA, VENTXP1, TAS2R14, ADAMTS20, TESPA1, INHA, FAF2, PRKAG2, FARP2, GLRA3, RAB3GAP2, AANAT, RGS7, SORCS3, MS4A2, RAB9BP1, CYP2U1, B4GALT7, RAB28, IL5RA, PKD1L1-AS1, COL6A3, RAD52, OR1F1,
MGC4859, DESI1, PRKAG1, MGC13053, CROCC, FGF6, MCRS1, GPR173, DELE1, KCNV1, ADGRV1, FCGR1A, RPH3A, B3GALT5, KCNA6, GFPT1, GNB2, RPS2P45, MUC1, DIAPH3, RFPL1, ASTN2, GALR2, HTR1B, MSMB,
DHCR7, FCAR, EFNA5, HPS6, ZFY, RRP8, TRMT9B, MAPK8, PDE6C, BBLN, CHRM5, AFAP1, SOCS1, MAGEB3, LINC00328, TRIM5, PAPOLB, RELB, ALDH1A2, ADRA1A, LOC100507164, SMARCA4, PHC3, MAP3K20, ADAM20,
DOP1B, NOS1, MASP2, ZNF839, ACTL7B, TNFSF18, NPY6RP, PPEF2, NCKIPSD, ATP4A, TLE4, THRA, KCND3, SPAM1, ASMTL-AS1, BTN2A3P, ANGEL2, UPF3B, ADAM5, OR1A2, HOXA3, SHBG, PDPR, GRM6, NAP1L1,
OR1D2, PSMD5, TNNI3K, OR2F2, N4BP2L2-IT2, KLRG1, NPM1, CACNA2D3, GIT2, UNC119, RSPH6A, EXOG, RAB6A, FAM135A, TMEM53, SCN9A, OR52A1, CXCR1, FDXR, ELOVL5, AFF3, PIN4, HSD3B2, DOK3, HRK,
TUBA1C, BANP, SLITRK2, FKBP8, OR7C2, VNN2, RASA1, MTNR1B, MMP25, TEX12, TLE5, LRRTM4, WNT10B, KIZ, GALR1, ANKRD26, CLTB, HOXA6, TRPC4, GFRA3, PLA2G2D, CSRP2, TNFSF15, HTR3A, TH,
THAP12, LPAR4, SEMA3B, ZNF355P, MYT1, PRB4, GRM5, WDCP, NEUROD6, AK1, RHO, BABAM1, COPB2, VHL, COMMD9, DGKB, ZNF384, MED31, PTPN21, ELOA2, TIAM2, ZNF334, CLEC16A, TBCE, RNF8,
TEX14, AGPAT4, ATF7IP, LANCL1, RBM26, SHOX, COL4A4, OR7E87P, LDHA, POLL, FAM13C, BNIP2, BBS9, WDR41, TNFRSF9, ZNF821, NUMB, CTAGE1, MC2R, SH2D3C, TCTN2, MTMR7, ZNF674, GPX5, ROS1,
RPL17, BRME1, ADAM3A, ESS2, CBL, PRO2012, RGS9, KANK1, LGSN, PCNP, SYCE1L, OR7C1, CEP112, LMAN1L, CBARP, HECW1, SIRT5, HNRNPA3P1, LYPLA2, ARL15, RBMY2FP, MBL1P, GNRH1, ERICH1, MN1,
IFNA8, PRKAA1, BBS7, ASB8, CDK3, CTTN, ROGDI, LRRC37A4P, DMC1, LYPLA2P1, ZNRF4, DLGAP1, CPEB3, TTC4, CNR2, TRPC5, CLCA3P, CLEC7A, DKFZP434C153, LOC100131298, CD19, PITPNM3, SUSD5, RARB, PHAF1,
BCAT1, IFT54, ENTPD4, DLGAP2, MCF2L2, ZNF287, PPP2R5D, TAAR3P, KCNS1, ZNF208, GOLGA6A, BET1, LOC51145, APBA3, TADA3, SLC6A11, CYP2D6, CDY1, UNC5C, FOXI1, DIAPH2-AS1, FBXO22, AP5S1, GSTCD, CCDC144A,
SHH, AURKC, SRGAP3, KCNJ10, PPP1R14B, SOX21, DRICH1, THAP3, NCSTN, LPAR1, ANP32CP, RBBP9, FLJ20712, CAMKK2, RAPSN, FAM204A, HRC, KRAS, E2F1, KRTAP4-7, NCAM2, EPHB2, KRTAP9-9, PTPRJ, GPR85

Down-regulated or lower (300):
AAGAB, ABCA5, ABCB8, ABCC8, ACD, ACE, ADRA1B, ANKMY1, ANKRD36BP2, ANXA13, AOC4P, APBB1, ARHGAP44, ASPA, ATOSB, ATP13A2, ATP1A3, ATP2B3, BCL2, BCO1, BET1L, BFSP2, BICRAL, BLTP2, BMI1,
BMP3, BMP6, BRF1, C14ORF56, C1orf216, C6orf47, CAPN7, CARD10, CCDC40, CCDC93, CCNF, CCRL2, CD209, CD58, CDK16, CDK4, CENPA, CFAP410, CFAP43, CHIT1, CHKB, CHRNE, CLDN5, CLTC, CNOT9,
COG4, COX11, COX7A1, CRBN, CRYBA2, CSPP1, CTNS, CXXC1, CYTH3, DCAF10, DENND4C, DGCR2, DGKQ, DLG4, DLX6, DNPEP, DNTTIP2, DOHH, DSP, DYNC2LI1, E2F8, ECE2, EDC3, EFCAB11, EHMT2,
EIF3J, EIF4EBP2, EMSY, EN2, ENG, EPCAM, ERVMER34-1, ESD, EXOSC2, FAM106A, FEZ1, FHL5, FKBPL, FLCN, FN1, FOXC2, FUZ, FZR1, GCNT2, GFM1, GFRA2, GHR, GLE1, GMPS, GOSR1,
GPD2, GPKOW, GPR87, HCN2, HIC1, HIF1A, HMGN5, HNF1A, HOXB3, HROB, HSD17B6, HSPG2, HTR6, HUWE1, IFNW1, IGLL1, INPP5K, IQSEC2, IRX4, ITSN2, JPT2, JRK, KALRN, KCNG1, KCNH4,
KIF5C, KLF17P1, KRT19P2, KRT8, KRT83, L2HGDH, LILRB5, LOC100129648, LOC100288594, LOC400084, LRP8, MAGEB4, MAPK11, MAPK4, MAPKAPK5, MAZ, MCM2, MDFI, MED16, METAP1, MGMT, MINDY2, MRC2, MRM1, MRM2,
MTCL2, MTDH, MVP, MYL4, MYNN, NAGLU, NBR1, NCAPG2, NLGN4X, NOL6, NOX3, NPFFR1, NPHP1, NPTXR, NRF1, OR1A1, OSBPL10, PA2G4, PACS2, PBRM1, PCDHGB5, PDCD1LG2, PDE1A, PEA15, PEX6,
PGM5, PHACTR4, PHF2, PIERCE1, PKDREJ, PLD2, PLIN2, PLP2, PMS2P4, POLR1G, POLR3C, PPARG, PPAT, PRDM8, PRIM1, PRMT8, PRRC2A, PSD, PSEN2, PSMC5, PSPN, PTPN12, PTPRF, PTTG2, PUF60,
PXMP2, RAB15, RABEP2, RABGGTA, RABIF, RALGAPA1, RANBP10, RASA4, RCE1, RECQL4, RECQL5, RERE, RERGL, RETREG3, RGL2, RIPK4, RMND1, RNASEL, RNF111, RNF13, RNFT1, RPL10L, RPL7A, RPS15, RPS15A,
RPS18, RPS21, RPS23, RPS24, RRBP1, RTEL1, SAA3P, SARAF, SCGN, SDHB, SEL1L, SELL, SEPTIN4, SEPTIN7, SHANK1, SIRT4, SLC22A8, SLC34A1, SLC37A4, SLC38A12, SNCB, SNRNP70, SP140, SPHK2, SPRED2,
SPTB, SRF, SRSF3, SRSF8, STAG2, SUPT16H, TAF5, TAOK2, TBX5, TDRD3, TGFBRAP1, THAP11, THRAP3, TJP2, TMEM254, TMEM50A, TPCN1, TRIB1, TRIM26, TRIM3, TRMT61A, TSC22D2, TSFM, TTLL5, TUG1,
TVP23B, UNC119B, USP1, USP27X, USP53, USP6NL, USPL1, VDR, WAC, WDR55, WDR76, WNT8B, YWHAH-AS1, ZBTB5, ZC3H14, ZDHHC8BP, ZFTA, ZNF222, ZNF250, ZNF276, ZNF343, ZNF440, ZNF682, ZWILCH, ZZEF1

Gene list: MRGPRX1 knockdown 96h HEPG2
